Abemaciclib_COLO 205
Homo sapiens, Harmonizome dataset Tahoe Therapeutics Tahoe 100M Perturbation Atlas

Abemaciclib perturbation in COLO 205 cell line (Tahoe Therapeutics)

Set type: drug perturbation
Association: gene-drug perturbation associations by differential expression of gene following drug perturbation
Measurement: gene expression by RNA-seq

Increased expression (100):
INTS6 LMO7 EXT1 HCN1 DNAJC3 HKDC1 CHST11 DNAJC15 CYP3A5 GCLC MCTP1 SMAD3 LRCH1 AKAP13 PDZD8 RAB7A EFNB2 FNDC3B CTNNA1 ASPH ANXA2 ZSWIM6 ERN1 GMDS MAN1A1
TM4SF19 SPTBN1 ITGA2 FNDC3A TOP1 NABP1 ANKRD10 SHB MAP7 DST GULP1 DCBLD2 ELOF1 HIVEP2 EIF4G3 PMM2 DUSP10 OAS3 DIP2B RAB10 EPSTI1 RNF213 SIPA1L2 KYNU RIGI
SND1 ARHGEF38 PLEKHM1 PADI1 BTBD9 MX1 ALCAM VMP1 SEC24D HUWE1 RFFL GOLGA4 HM13 CEMIP FZR1 HOMER1 TNNC1 UBAP2 ZNF292 TMC5 FBXW7 HSP90AA1 JAK1 KIAA1217 ARIH1
COG3 PCCA FNIP1 HSPA9 PLSCR2 FHIT HSPH1 TPP2 UCHL3 LAMA4 LURAP1L ZBTB43 EIF4G1 SPRED2 IARS1 YAP1 SDC4 ANKRD17 ACSL5 SEC24A NSMCE2 GOLGB1 DIAPH1 SETX POF1B

Decreased expression (100):
ZMYND8, B2M, PTMA, NDRG1, TPT1, TXNIP, GAPDH, LCN2, EZR, LOC102724023, ELF3, HLA-B, PERP, LYZ, ZBTB20, HSP90B1, GPRC5A, SYNE2, TSC22D1, ZKSCAN1, RPL35A, RNF149, PGK1, TOP2A, GCC2,
ERRFI1, WSB1, HLA-E, EIF1, UBR2, RHOBTB3, P4HA1, H1-0, MT2A, MEIS2, PHF3, FTH1, DSPP, MBNL2, S100A6, PTBP3, POLR2A, CD46, WDR45B, AKAP9, HLA-A, RAB11FIP1, CCNL1, BICRAL, NBR1,
TMSB10, KLHL24, EPS8, MPHOSPH8, PLOD2, NPEPPS, DIAPH3, ANXA4, NCOR1, SMC4, OGA, EGR1, SBF2, ACTG1, UBAC2, HLA-C, UBC, VDAC1, KLF3, SPDYA, NEDD9, MKI67, VOPP1, PARP4, S100P,
PARP14, EPCAM, SLC38A1, RBPJ, JUP, KRT19, PKM, MUC20, MUC13, PTPRF, BNIP3L, ESYT2, PTEN, IFI6, PABPC1, ABHD2, SREBF2, RPLP1, ATP1B1, TAX1BP1, NUCKS1, TMEM62, LOC112694756, ZNF395, UBE2B
